Organism: Mus musculus
Source: Enrichr library SysMyo Muscle Gene Sets
Set type: genes differentially expressed in disease samples or models against controls
Resource: http://sys-myo.rhcloud.com/

Down-regulated or lower (22):
Ccdc6, Kpna3, Phka1, Psme4, Kpna1, Six2, St3gal5, Mapk14, Rab12, Slc38a4, Slc37a4, Gzmm, Capza2, Rcan1, Pdlim3, Myom2, Capn3, Aamdc, Sh3bgr, Cib2, Reep1, Fbp2

Set: MGS55 Murine extraocular v gastroc and soleus PMID 11572940
Study: PMID:11572940
